Organism: Homo sapiens
Source: Harmonizome dataset Tahoe Therapeutics Tahoe 100M Perturbation Atlas
Set type: drug perturbation
Association: gene-drug perturbation associations by differential expression of gene following drug perturbation
Measurement: gene expression by RNA-seq

Increased expression (100):
- HSP90AB1 (heat shock protein 90 alpha family class B member 1)
- SLC2A3 (solute carrier family 2 member 3)
- HSP90B1 (heat shock protein 90 beta family member 1)
- CALR (calreticulin)
- ZBTB20 (zinc finger and BTB domain containing 20)
- NPM1 (nucleophosmin 1)
- PHLDA1 (pleckstrin homology like domain family A member 1)
- PDE4D (phosphodiesterase 4D)
- CANX (calnexin)
- CPOX (coproporphyrinogen oxidase)
- HNRNPA2B1 (heterogeneous nuclear ribonucleoprotein A2/B1)
- VMP1 (vacuole membrane protein 1)
- PCBP2 (poly(rC) binding protein 2)
- BCAS3 (BCAS3 microtubule associated cell migration factor)
- ARL15 (ARF like GTPase 15)
- ANXA1 (annexin A1)
- TPM3 (tropomyosin 3)
- YAP1 (Yes1 associated transcriptional regulator)
- ZNF148 (zinc finger protein 148)
- POLR2A (RNA polymerase II subunit A)
- CRISPLD1 (cysteine rich secretory protein LCCL domain containing 1)
- EZR (ezrin)
- AREG (amphiregulin)
- EGLN1 (egl-9 family hypoxia inducible factor 1)
- BIRC3 (baculoviral IAP repeat containing 3)
- EEF2 (eukaryotic translation elongation factor 2)
- PEG10 (paternally expressed 10)
- PDIA6 (protein disulfide isomerase family A member 6)
- SPTBN1 (spectrin beta, non-erythrocytic 1)
- TXNRD1 (thioredoxin reductase 1)
- TAF15 (TATA-box binding protein associated factor 15)
- EXOC6B (exocyst complex component 6B)
- MYL6 (myosin light chain 6)
- ERRFI1 (ERBB receptor feedback inhibitor 1)
- AHNAK (AHNAK nucleoprotein)
- OS9 (OS9 endoplasmic reticulum lectin)
- HUWE1 (HECT, UBA and WWE domain containing E3 ubiquitin protein ligase 1)
- RPL3 (ribosomal protein L3)
- PREPL (prolyl endopeptidase like)
- DSCAM (DS cell adhesion molecule)
- ASPH (aspartate beta-hydroxylase)
- EIF4A2 (eukaryotic translation initiation factor 4A2)
- GNAI1 (G protein subunit alpha i1)
- OXR1 (oxidation resistance 1)
- ACTR3 (actin related protein 3)
- NRXN3 (neurexin 3)
- HNRNPA3 (heterogeneous nuclear ribonucleoprotein A3)
- MDM2 (MDM2 proto-oncogene)
- EIF4B (eukaryotic translation initiation factor 4B)
- HLA-A (major histocompatibility complex, class I, A)
- SFTPA2 (surfactant protein A2)
- TMTC2 (transmembrane O-mannosyltransferase targeting cadherins 2)
- NEK7 (NIMA related kinase 7)
- EEF1G (eukaryotic translation elongation factor 1 gamma)
- SERINC1 (serine incorporator 1)
- MYH9 (myosin heavy chain 9)
- RNF13 (ring finger protein 13)
- ARRDC3 (arrestin domain containing 3)
- FBXL17 (F-box and leucine rich repeat protein 17)
- ARB2A (ARB2 cotranscriptional regulator A)
- GABARAPL1 (GABA type A receptor associated protein like 1)
- MSH6 (mutS homolog 6)
- EPHA6 (EPH receptor A6)
- DCBLD2 (discoidin, CUB and LCCL domain containing 2)
- WDPCP (WD repeat containing planar cell polarity effector)
- LRMDA (leucine rich melanocyte differentiation associated)
- KIF1B (kinesin family member 1B)
- LRBA (LPS responsive beige-like anchor protein)
- PHC3 (polyhomeotic homolog 3)
- MAML3 (mastermind like transcriptional coactivator 3)
- WNK1 (WNK lysine deficient protein kinase 1)
- PICALM (phosphatidylinositol binding clathrin assembly protein)
- PLEC (plectin)
- OGA (O-GlcNAcase)
- FER (FER tyrosine kinase)
- HYOU1 (hypoxia up-regulated 1)
- TRIP12 (thyroid hormone receptor interactor 12)
- CHD4 (chromodomain helicase DNA binding protein 4)
- STAT3 (signal transducer and activator of transcription 3)
- PDIA3 (protein disulfide isomerase family A member 3)
- SET (SET nuclear proto-oncogene)
- ATP11A (ATPase phospholipid transporting 11A)
- FDXR (ferredoxin reductase)
- HEXIM1 (HEXIM P-TEFb complex subunit 1)
- NCEH1 (neutral cholesterol ester hydrolase 1)
- PRKAR1A (protein kinase cAMP-dependent type I regulatory subunit alpha)
- PLEKHA5 (pleckstrin homology domain containing A5)
- MBNL1 (muscleblind like splicing regulator 1)
- HSPA9 (heat shock protein family A (Hsp70) member 9)
- SEC23A (SEC23 homolog A, COPII component)
- MCL1 (MCL1 apoptosis regulator, BCL2 family member)
- NCOR2 (nuclear receptor corepressor 2)
- TNRC6B (trinucleotide repeat containing adaptor 6B)
- ELOVL5 (ELOVL fatty acid elongase 5)
- TBC1D5 (TBC1 domain family member 5)
- PTEN (phosphatase and tensin homolog)
- EIF4G1 (eukaryotic translation initiation factor 4 gamma 1)
- HNRNPH3 (heterogeneous nuclear ribonucleoprotein H3)
- RIMS2 (regulating synaptic membrane exocytosis 2)
- NRDC (nardilysin convertase)

Decreased expression (100):
GAPDH VIM HSP90AA1 TMSB10 ACTG1 TPT1 TPI1 SERPINB2 HMGA2 MYL12B ANKRD12 MKI67 PTMA CENPF NAP1L1 ANKRD28 IFIH1 TOP2A TUBA1B SMC4 KRR1 RPL35A RAB7A RPS21 RPL34
SMURF2 TMEM123 NLGN1 KHDRBS1 HMGB1 TAS2R14 KPNB1 CBX3 YBX3 SLC38A2 RPS8 RPS24 HMGA1 PRDX1 RPL23 OLR1 RPL9 RASAL2 HSPB1 CLDN1 BCHE EIF4G3 ERO1A VDAC1 TUBB
RPL26 HSPD1 EDARADD MAP1B H1-0 RPLP0 RPL12 JMJD1C MTAP DLC1 EHBP1 MYL12A S100A10 CENPE RPS6 ADIPOR2 TM4SF1 KIF5B RPL19 ASPM RPLP2 NHSL1 GNAS NUCKS1 EIF4A1
YWHAB PCDH7 H3-3B RPL38 SCD RACK1 KLF6 SGO2 RBM25 RPS27A SRGAP1 OSBPL8 PRR11 CCT6A CHCHD2 RPL37 RAP1GDS1 RPS19 RPL32 RPL37A LRPPRC AFF4 EGR1 ZNF804A SMCHD1

Gene list: Bestatin (hydrochloride)_A-427
Bestatin (hydrochloride) perturbation in A-427 cell line (Tahoe Therapeutics)
